Organism: Homo sapiens
Source: Enrichr library LINCS L1000 Chem Pert
Set type: genes differentially expressed after treatment with a drug or compound
Resource: https://clue.io/

Up-regulated or higher (70):
C3 P4HA2 HSP90B1 PRNP ALDOB PLXDC1 CST8 CBL ZNF586 CALM3 BSPRY PHGDH HFE FNBP1 GNL3L NREP DICER1 ADD1 ARID1A MAPKAPK5-AS1 FOXC2 NPPB BNIP3 ABCA5 HAVCR1
RFC2 SLC19A4P AURKA IMPG1 CENPC IGHM DMD NXT2 CAMK2B WSB2 CEP104 RER1 TBX10 CEACAM7 DVL1 NUDT21 PKLR GTF2F1 DTNA HEG1 SPATA6 MELK CLEC16A CNKSR1 ERG
EML3 KXD1 ITIH4 CTRB2 COL4A3 PTMA STIMATE SOX11 C5 KLHL21 SMC1A NR4A2 DHFR PTK2B MLN WNT7A MPC2 UBE3B HSPH1 GOLGA1

Down-regulated or lower (159):
AASDHPPT ABCB6 ABCC6 ABCE1 ABCF3 ABHD5 ACAA2 ACTB ADAM17 ADGRB3 ADH5 ADM ADRB3 AGXT AKT1 ALOX5AP AP3D1 AP3S2 APOE ASAP3 ASS1 ATMIN ATP2B1 ATP6V0C ATP6V0E1
ATP7A ATP9A ATXN2 BAD BBS10 BCL6 BCR BFAR BHLHE40 BLCAP BUB1 C19orf53 C2CD2 CA4 CACNB1 CAPN10 CAPNS1 CARD10 CASKIN2 CASP2 CCDC40 CCL5 CCNC CD14 CD7
CDC14A CDC14B CDH2 CDKN1A CDKN2D CEP97 CFLAR CHD3 CHD7 CHD8 CHN2 CHRNG CLN3 CMA1 CMPK1 COPZ1 CPNE6 CPSF7 CTNNA1 CYP1A1 DCTN1 DLEC1 DNAJC6 DOK1 DPYD
DRD1 E2F4 EFNA4 EHMT1 EIF3M EIF5B ELK1 EPM2A ERBB2 ESRRA FAM149B1 FAM216A FBN2 FLJ42627 FN3K GABRR2 GFAP GHR GINS1 GJB5 GLRX5 GP2 GPX1 GRM5 GSTM1
H2BC8 HAUS7 HDAC6 HOXA6 HPCAL4 ICAM3 IFNGR1 IGFBP1 IKBKB IKBKE JADE2 JMJD7 KAZALD1 KYAT3 LINC00574 LOC100287387 LRRC41 LSR MAPKBP1 MFSD1 MRPS16 MYL9 NPRL2 NR2F6 NRF1
NRSN2 NRTN NTRK2 PAK4 PMPCA PNLIPRP2 POP4 PRAMEF11 PRKACA PSTPIP1 PYGL RAB27A RADX RNMT SHC1 SKP1 SLC5A6 SMARCA4 SMNDC1 SMYD3 SNHG32 TCF12 TCF3 TIMM17B TPD52L2
USP14 ZMYM2 ZNF821 ZNF862 ZSCAN18 ZSCAN2 ZSCAN5A ZSWIM1 ZWILCH

Set: CPC018 ASC 24H-puromycin hydrochloride-10.0
